Organism: Homo sapiens
Source: Enrichr library LINCS L1000 Chem Pert
Set type: genes differentially expressed after treatment with a drug or compound
Resource: https://clue.io/

Up-regulated or higher (51):
- ADA (adenosine deaminase)
- ADAM20 (ADAM metallopeptidase domain 20)
- ADRA1A (adrenoceptor alpha 1A)
- AHNAK (AHNAK nucleoprotein)
- AKAP13 (A-kinase anchoring protein 13)
- ARHGAP12 (Rho GTPase activating protein 12)
- ARID4A (AT-rich interaction domain 4A)
- ARID4B (AT-rich interaction domain 4B)
- ASCL1 (achaete-scute family bHLH transcription factor 1)
- ASPN (asporin)
- BAZ2A (bromodomain adjacent to zinc finger domain 2A)
- BBS4 (Bardet-Biedl syndrome 4)
- BNC2 (basonuclin zinc finger protein 2)
- C2CD2 (C2 calcium dependent domain containing 2)
- CCND2 (cyclin D2)
- CENPN (centromere protein N)
- CEP104 (centrosomal protein 104)
- CIZ1 (CDKN1A interacting zinc finger protein 1)
- CLTA (clathrin light chain A)
- CTNNAL1 (catenin alpha like 1)
- CTRB2 (chymotrypsinogen B2)
- DIPK2B (divergent protein kinase domain 2B)
- EI24 (EI24 autophagy associated transmembrane protein)
- ELF5 (E74 like ETS transcription factor 5)
- FAS (Fas cell surface death receptor)
- FN1 (fibronectin 1)
- GCAT (glycine C-acetyltransferase)
- HAVCR1 (hepatitis A virus cellular receptor 1)
- HAX1 (HCLS1 associated protein X-1)
- HBB (hemoglobin subunit beta)
- HK2 (hexokinase 2)
- HTR3A (5-hydroxytryptamine receptor 3A)
- HUNK (hormonally up-regulated Neu-associated kinase)
- IFNA2 (interferon alpha 2)
- IFNAR1 (interferon alpha and beta receptor subunit 1)
- IL16 (interleukin 16)
- INKA2 (inka box actin regulator 2)
- IPO9 (importin 9)
- MACF1 (microtubule actin crosslinking factor 1)
- MSX1 (msh homeobox 1)
- NRG1 (neuregulin 1)
- ODR4 (odr-4 GPCR localization factor homolog)
- OSM (oncostatin M)
- P4HA2 (prolyl 4-hydroxylase subunit alpha 2)
- PLPBP (pyridoxal phosphate binding protein)
- PSMB10 (proteasome 20S subunit beta 10)
- RABGAP1L (RAB GTPase activating protein 1 like)
- TAPBPL (TAP binding protein like)
- TCP10L3 (t-complex 10 like 3 (pseudogene))
- TM4SF1 (transmembrane 4 L six family member 1)
- ZNF132 (zinc finger protein 132)

Down-regulated or lower (37):
- AP1S1 (adaptor related protein complex 1 subunit sigma 1)
- MAB21L1 (mab-21 like 1)
- ATP6V0A1 (ATPase H+ transporting V0 subunit a1)
- KPNA2 (karyopherin subunit alpha 2)
- BRCA2 (BRCA2 DNA repair associated)
- RBM15B (RNA binding motif protein 15B)
- CSF2RA (colony stimulating factor 2 receptor subunit alpha)
- CD80 (CD80 molecule)
- ATXN1 (ataxin 1)
- ARHGAP25 (Rho GTPase activating protein 25)
- DDX31 (DEAD-box helicase 31)
- BCAM (basal cell adhesion molecule (Lutheran blood group))
- ERG (ETS transcription factor ERG)
- CSTF1 (cleavage stimulation factor subunit 1)
- FAM120A (family with sequence similarity 120 member A)
- FRMPD4 (FERM and PDZ domain containing 4)
- DHX9 (DExH-box helicase 9)
- RNMT (RNA guanine-7 methyltransferase)
- CHD7 (chromodomain helicase DNA binding protein 7)
- CDH4 (cadherin 4)
- RENBP (renin binding protein)
- PPP2R3C (protein phosphatase 2 regulatory subunit B''gamma)
- HLA-DOA (major histocompatibility complex, class II, DO alpha)
- ATP6V0C (ATPase H+ transporting V0 subunit c)
- ASS1 (argininosuccinate synthase 1)
- LSR (lipolysis stimulated lipoprotein receptor)
- CASP2 (caspase 2)
- BABAM2 (BRISC and BRCA1 A complex member 2)
- FBXO11 (F-box protein 11)
- DHRS7 (dehydrogenase/reductase 7)
- RECK (reversion inducing cysteine rich protein with kazal motifs)
- ASGR2 (asialoglycoprotein receptor 2)
- AP1S2 (adaptor related protein complex 1 subunit sigma 2)
- IKBKE (inhibitor of nuclear factor kappa B kinase subunit epsilon)
- PRAF2 (PRA1 domain family member 2)
- FAM149B1 (family with sequence similarity 149 member B1)
- MYL9 (myosin light chain 9)

Set: CPC018 ASC 24H-fenbendazole-10.0
